# BRD-K45153693

Organism: Homo sapiens
Source: Harmonizome dataset LINCS L1000 CMAP Chemical Perturbation Consensus Signatures
Set type: small molecule perturbation
Association: gene-small molecule associations by differential expression of gene following small molecule perturbation
Measurement: gene expression by L1000 assay

Increased expression (291):
FDFT1, SERPINB13, TPM1, TOMM34, POP4, PHB1, TSPYL1, RPL4, CORIN, EBLN2, SLC68A1, ZMPSTE24, CD19, NUCB2, CTCF, HERC3, NUP88, LRPAP1, ADGRG2, OR1A1, ELF5, DRICH1, AGMAT, IL37, PPT1,
CD8B, MBD1, RUVBL1, TMEM62, RPL30, UBE2C, STMN1, APOD, NAAA, HNF1B, FRMD4A, ADCYAP1R1, UBE4A, RPLP0, ZBTB44, PEX7, SYK, SMIM14, CSE1L, PLSCR2, CD1C, VPS26A, RAB40AL, FGF20, RBPJL,
RPS29, GPR75, ZNF652, GP2, PPCS, GPR143, RASGRF1, ZBTB20, PPIE, CNOT7, RPS6KA5, MPPE1, NPY5R, ZBTB24, NUP93, PRAMEF11, FBXW10B, MRAP, NENF, POM121L2, GAGE1, C5orf15, C1GALT1C1, CLUL1, PSMB2,
PRKG2, MCTP2, EPN3, JPT2, BANK1, MEAF6, DOK2, SNF8, PLLP, STAT4, L3MBTL1, PSMC1, ABCA4, PACC1, YWHAB, BTBD18, SNX19, PHC3, WWP2, FRMD4B, SNX29, PAX2, EOLA2-DT, SMS, G3BP1,
IL16, EXO5, TLR2, UBE2A, PPIEL, C22orf31, MYLK3, GALE, HLA-DMA, CLEC7A, MTIF2, SEMA6D, EMP2, CLEC10A, NBR2, SLC35B1, HLA-DQB2, NSF, FAABTP, CDKL2, NUP43, RLN1, LAMP2, ELOVL1, ADARB2,
ADGRF1, TSPY1, CD8A, MMP27, CCZ1B, CLIC5, WIF1, FAM66D, HLA-DOB, MARCHF1, SLC24A1, ACSF2, DNAJB12, SGPL1, SCN5A, FCGR2A, HLA-DRB6, CYP2U1, RLN2, RAMP3, CR2, BARD1, GAS8-AS1, SLC49A3, ACSL5,
MUC1, PEX3, PTTG1IP, CFAP70, CASP8, ELP3, PRSS22, TMEM212, SNW1, EDEM2, GNPTAB, PROP1, MAN2B2, H2AP, DDB2, COL4A3, KYNU, DCAF4, ATG3, CCR5, HRC, CCDC30, ABCA12, SIL1, LANCL1,
TCP10L, RPL23AP32, CLMN, PIGT, KLHL29, HHAT, TMCO1, TLX1, CLEC4A, MICA, PSMB10, CD180, LBR, PPT2, ST14, RBBP7, LPGAT1, TTC39A, GNGT1, PRAMEF12, SIGLEC15, HACD2, TOB1, FBXW12, RPL37,
COL8A2, KLHL28, PEX2, OR1E1, LALBA, CDR1, THG1L, CBFB, NPY6RP, CCDC40, RPS5, PDYN, DLX4, ANXA4, SP140, ADAMTS9, ELP6, LCN1, OR3A2, SLC66A1, ANK3, LINC03124, SPIN2A, ZNHIT3, HADHA,
KATNA1, CGREF1, ASCC1, INTS14, TBPL1, NFYC, PLA1A, SMNDC1, KCNA2, RAB5IF, KPLCE, DCLRE1C, RAB40B, DYM, ESR2, ATM, ACSM1, ERG28, BEST1, TFCP2L1, GRM4, FCGR2B, TFPI, GLRX, PYCR1,
ITGB8, PLEKHA8P1, CHAD, CTDSPL, CEP41, TNR, LONRF3, HOXB1, LUC7L2, CD1A, STEEP1, ERVMER34-1, CBR3, CXCL13, ZNF440, RTF2, TYR, CFH, CSNK2A2, EBNA1BP2, PRPS1L1, KCTD9, CXCR3, NOD1, BCAS3,
TUBA3D, EMC7, DHX8, RNF32, AMIGO2, FCRL2, CSN2, GZMB, ALDH3B2, CASP4, EZH1, FRG1, FN3KRP, SLC5A7, PIP, LAMA1

Decreased expression (245):
PAFAH1B1, ARHGAP35, ACOX2, MYO5A, SLC8A2, RGN, SCAMP5, SNRPF, MTTP, EPHB4, WHR1, CYP3A4, KCTD15, SHISAL1, TAC3, RPL6, ZEB1, MBOAT7, VEGFB, DMPK, STRN4, CHRD, ISG20L2, FKRP, SULT2A1,
HSD17B6, SPHK2, ATP5F1D, VRK3, CAMK2N1, PPM1E, COL4A1, RALA, GRK6, ARID5A, PIEZO1, DENND2B, GFI1B, TCEAL9, SVIL, CEP43, MUC3A, FBXO46, KPTN, APOC2, ORAI2, COL4A2, STMN2, RALGDS, MAN1C1,
PLEKHM2, ZNF444, KCNH2, RPRM, GAP43, EEIG1, DGKI, CNTNAP1, SLC2A2, CBLN1, APOE, SLC43A1, OTUB1, SIRT4, CPEB1, LMOD1, DBP, NR0B2, TAF1, TRHDE, CDO1, RAB23, XYLT1, COL5A1, SLC30A3,
SLC7A9, IQGAP2, NRXN2, PBXIP1, CSF2, FBXL2, INTS11, KDM4B, CERT1, CA14, TRIB3, PPFIA1, NAB2, CHGA, GREM2, RSL1D1, PIK3R2, SOX2, TAOK2, RASGRP2, ITSN1, GRK5, APBB1, PDS5B, SH3GL2,
APBB3, IRF2BP1, SIX6, AGT, CNN1, ATP8B2, BAIAP3, SF3B4, OLFML2A, CACTIN, SCAPER, RHCG, TYRO3, SSUH2, SREK1IP1, WWOX, PITX1, ITGA1, UAP1L1, BTBD2, MEX3D, HIC2, A1CF, C9orf40, DYRK1A,
BICRA, GREM1, MYH9, FLNA, SLC16A2, RDH5, BHMT2, MORF4L2, NID1, SSX2IP, PDE8B, PAMR1, TEX14, ADGRG3, N4BP3, EEF2, CRYAA, LZTR1, DIXDC1, RRP12, MINK1, KLK13, ARID3A, PLPP3, EHBP1L1,
ABHD17A, ABCG5, PHACTR1, ILF3, PEX14, NCS1, ALDOB, RORB, IL4R, UPF1, LY6D, CENPBD2P, PGF, UBE2M, FOXE1, ENO2, PGC, SNN, NRSN2, GSTM4, JUNB, CD28, KRT16, SIPA1L3, SMG1,
CA5A, ATP2B4, ALDH1A1, PKIG, EGFL7, APOBEC1, GATAD2A, KCNN2, PRKCA, PRL, ADGRL4, CYP2A6, ACTC1, MED9, NHLH2, RBFOX2, SPHK1, FAM193B, GPR85, PCBP3, NUDT15, GTF3C4, BMP8A, IFIT2, PPP2R5E,
LSM14B, WDR82, MARK4, CRMP1, CANT1, NUFIP1, NBPF10, CAPZB, NES, VPS72, OAT, CRHR1, TRIB2, FURIN, CWC25, ORM1, GNAO1, EPS15L1, GPR162, ITIH2, SNHG3, GKN1, CDK9, SLC22A3, LCAT,
ADGRL2, STAT2, APLP1, ABCA1, MAST2, EDNRB, SMYD3, PHB2, APOC1, TAF1B, TRPA1, HECW1, FASTK, PHLPP1, ICOSLG, CRTC1, TESK1, SPRR1B, ARHGAP33, BORCS8
